CPC014 PHH 24H-BRD-K34387287-10.0
Homo sapiens, Enrichr library LINCS L1000 Chem Pert

Set type: genes differentially expressed after treatment with a drug or compound
Resource: https://clue.io/

Up-regulated or higher (39):
ADCY2, AK2, ARHGAP19, ARHGAP22, ARHGAP26, CD80, CDK10, CLN8, CSK, DPT, ECEL1, F3, GNA11, GNAI3, ITIH4, KIF20A, KNOP1, LSM6, NEU2, NR0B1, OTOF, PATJ, POLR1HASP, POU3F2, PPP2R5A,
PRAMEF11, PTPN1, RASGRP2, THAP11, VPS26C, ZNF821, ZNF839, ZNF84, ZNF93, ZNHIT1, ZNRF4, ZP2, ZPBP, ZRSR2

Down-regulated or lower (90):
AASDHPPT, ACSL1, ADAM3A, ALDH18A1, ANXA11, APMAP, ATP2A3, ATP2B2, ATP6V0E2, ATP9A, BIRC3, BMAL1, C6orf62, CACNB1, CASP1, CASP2, CCDC25, CCDC81, CCHCR1, CD163, CD55, CD8B, CDC14B, CDC27, CDKN2AIP,
CERS4, CETN3, CGREF1, CHD3, CHTOP, CIAO3, CLSTN1, CNGB1, CNNM3, COASY, CXCL9, DDX19A, DEGS1, DENR, DGCR6L, DNM1, DOCK6, EMC7, EML3, EMX1, ENPP1, EVL, FAM163A, FGFR2, FOS,
FOXG1, FOXN1, GAS2, GK2, GNG5, H2AC11, HLA-DRA, HMGCR, HOXB8, IGHM, IL15, IQSEC3, ITCH, LHCGR, LOC644450, MAGOHB, METRN, MRPS16, NUP133, OPLAH, PAK6, PHKB, PIN1, PRKAR1B, RADX,
RAI14, SGCB, SMARCA4, STAT5B, STUB1, TICAM1, TMEM230, TPD52L2, VPS28, YKT6, ZDHHC6, ZNF318, ZNF586, ZNF783, ZNHIT2
